Etoposide-100 mg/kg in Corn Oil-Rat-Bone marrow-1d
Rattus norvegicus, Enrichr library DrugMatrix

Set type: genes differentially expressed in rat or human cells and tissues after a compound
Resource: https://ntp.niehs.nih.gov/drugmatrix/

Up-regulated or higher (320):
Acaa2, Acp5, Acta2, Adgre5, Aif1, Akr1a1, Alox15, Alox5ap, Amfr, Apoa1, Apoe, Arhgdib, Atp5f1d, Atp5mc3, Atp5po, Atp6v1c1, Banf1, Bcap31, Bpgm, Brd2, Bri3, Bud23, C1h11orf98, C1h19orf12, C1qa,
C1qb, C1qbp, C1qc, C2, Ca3, Capg, Cavin3, Ccl6, Ccng1, Cd53, Cd63, Cd74, Cdc42, Cdc42ep3, Cdh1, Ceacam1, Cisd1, Clec4a3, Clic2, Cmtm7, Cmtr1, Cnpy3, Coa5, Col10a1, Col4a1,
Col9a2, Copb2, Cope, Cops9, Cotl1, Coxfa4l3, Cpne3, Creld2, Csde1, Cstb, Ctss, Ctsz, Cuta, Cxcl12, Cycs, Dctpp1, Ddx27, Degs1, Dhrs1, Dmac1, Dnase1l3, Dnpep, Dohh, Dpp7, Dstn,
Dynll1, Eef1b2, Ehd1, Eif3g, Eif4ebp1, Emc6, Erp29, Esam, Ethe1, Fabp4, Fam89b, Farsb, Fbl, Fcf1, Fcgr1a, Fcgr3a, Fcgrt, Fcmr, Fcna, Fcnb, Fkbp11, Fmnl1, Fos, Fth1, G0s2,
G6pd, Gadd45gip1, Gar1, Gars1, Gda, Glmp, Gpnmb, Gpsm3, Grn, Gspt1, Gstp1, Gtf2h5, Hacd2, Hal, Hcfc1r1, Hck, Helz2, Hikeshi, Hmox1, Hopx, Hp, Hspa5, Hspa8, Hspe1, Id3,
Ifit2, Ifit3, Il16, Irf1, Irf7, Irf9, Isca1, Itgb2, Khk, Pnp, Lamp1, Lamp2, Lamtor2, Lamtor4, Larp7, Lcn2, Lcp1, Ldha, Lgals3, Lgals3bp, LOC100910973, LOC120101643, LOC366772, LOC498277, LOC685020,
Lrg1, Lrpap1, Lsm5, Lsp1, Ly86, Lyar, Lyz2, Manf, Marcks, Mgat3, Mgst1, Micos10, Mif, Mkrn1, Mmp9, Mob1a, Morc3, Mpp1, Mrfap1, Mrpl16, Mrpl17, Mrpl18, Mrpl45, Mrps16, Msrb1,
Myadm, Nap1l4, Ndufb5, Ndufb8, Nedd4, Nkg7, Nlgn2, Nme1, Nme2, Nomo1, Npc2, Npm1, Nsun2, Nudt21, Oas1k, Oasl, Orm1, Ostf1, Papss1, Park7, Pdcd6ip, Pecr, Pfdn5, Pgam1, Pgk1,
Pgls, Pglyrp1, Phb2, Phospho1, Pik3cd, Plac8, Plbd1, Ppa1, Ppp1r18, Ppp3ca, Prdx1, Prelid1, Prex1, Prf1, Prg2, Prr13, Psma1, Psma2, Psma5, Psma6, Psmb10, Psmb7, Psmb9, Psmc1, Psmd3,
Psme1, Psme2, Psmg1, Ptpn18, Pycard, Rab5if, Rad23b, Rapsn, Rassf5, RGD1563521, Rgr, Rhoa, Rhog, Ripk3, Rnase3, Rnf10, Rnf114, Rnf7, Rnps1, Rpl10a, Rpl12, Rpl29, Rpl39, Rpl6, Rps17,
Rps19, Rps20, Rsad2, RT1-Da, RT1-DMb, Rtl8a, Samd9, Samm50, Sdf2l1, Sdf4, Sdhb, Selenop, Selenow, Septin1, Serp1, Sft2d1, Sh3bgrl3, Shisa5, Skap2, Slc40a1, Slc48a1, Slc7a7, Slpi, Smco4, Smim14,
Snrpa, Snx2, Snx3, Sp110, Sparc, Sqor, Srgn, Srm, Stat1, Stat2, Stat3, Sumo3, Tagln, Taldo1, Tbca, Timm13, Tmem126a, Tmem134, Tmem176a, Tnip1, Tomm22, Tram1, Trim28, Triobp, Txn1,
Txnip, Tyrobp, Ube2l3, Ube2l6, Unc93b1, Uqcrc2, Usp18, Usp5, Vcam1, Vdac2, Vim, Vma22, Vps29, Vps36, Vsir, Wdr83os, Ybx1, Ybx3, Zfp36, Zfp36l2

Down-regulated or lower (280):
Dek, Sltm, Ywhah, Stmn1, Slc4a1, Gata1, Mier1, Atosb, Tpm4, Hmgb2, H1f0, Pcyt1a, Vps51, Tpt1, Septin5, Katnbl1, Trir, Tmod1, Calm3, Abcb6, Top1, RGD1564906, Rbm10, Gtpbp2, Gclm,
Gpcpd1, Kat2b, Clk4, Cbln2, Trak2, Ewsr1, Espl1, Marchf6, Psmc2, Mknk1, Mylk2, Dhrs11, Wdr13, Fbxo7, Prpf39, Slc16a1, Tln1, Mcm4, Cdipt, Vdac3, Fam117a, Myh9, Rnf139, Tmcc2, Rab6a,
Ankrd13c, Rab8b, Igfbp5, Creg1, Rps6, Tlnrd1, Pan3, RGD1561181, Cfl1, Xpo7, Derl1, Ciapin1, Arhgef12, Resf1, Lsm14a, Psme4, Rpia, Tcp11l2, Sert1, Slc30a9, Eif5, Cltc, Pck2, Cdkn2c, Fhl1,
Ghdc, Ptpn11, Rps10, Slc38a2, Alas2, Dlgap5, Tubb4b, Bst1, Fgf9, Rb1, Dut, Ctbp1, Cd36, Inhbe, Nop53, Fgl2, Syvn1, Racgap1, Mthfd2, Cyb561a3, Rpsa, Hnrnpm, Mki67, Thada, Kifc1,
Tspan8, Als2cl, Polr2g, Tfrc, Rps15, Ca2, Kcnn4, Abcb10, Nfe2, Cdca4, Ncapd2, Wdr26, Rbm8a, Hipk1, Rpl10, Sptbn1, Pip5k1b, Cd37, Rps8, Usp33, Lig1, Ifrd2, Ckap5, Srsf5, Tmpo,
Akap17a, Popdc2, Akap12, Mrpl53, Tcf19, Lig4, Cdca8, Gripap1, Bcas2, Tbce, Ncaph2, Nxt1, Dnajc9, Fn3k, Uba2, Mpst, Macroh2a1, Asns, Cdk1, Use1, Gypc, Hnrnpa1, Hp1bp3, Tacc3, Ccne1,
Haus4, St3gal5, Xpo1, Rrm1, Fech, Rmi1, Serf2, Pcna, Fancd2, Atad2, Pabir1, Ip6k1, Hmga2, Gmfg, Nup210, Rasa3, H2az2, Serbp1, Adrb2, Nedd4l, Cdc50a, Cdc45, S100a4, LOC120102456, H2ax,
Dnmt1, Flna, Uqcrh, Sertad2, Clk3, Blk, Msl2, Arl5c, Tuba1b, Actl6a, Ucp2, Rps3a, Wbp2, Lmo4, Glcci1, Mrps5, Arhgap11a, Eif2s2, Ppp1cc, Cic, Cdr2, F5, Ap2m1, Cdip1, Usp32,
Ogt, Incenp, Cyb5a, Cenpt, Fam174a, Zfand6, C17h6orf62-ps1, Carhsp1, Acyp1, Tmem14c, Prps1, Fam111a, Prph, Hmgb1, Ptpa, Cxxc5, Minpp1, Gclc, Cnppd1, Rps11, Rbm39, Anp32e, Smox, Arl4a, Fbxw5,
Swi5, Rec114, Usp7, Csrp1, Acd, LOC685548, Abtb1, Kel, Mybl2, Ccni, Mmp14, Guk1, Ccna2, Eri1, Cpeb4, Gle1, Rack1, Prdx2, Memo1, Alad, Vwf, Furin, Btg2, Prc1, Dot1l,
Stradb, Son, Npy, Urod, Nmnat3, Hmbs, Emb, Cnot10, Tjap1, Pts, Ypel4, Ndel1, Srsf11, Hk1, Gpsm2, Tollip, Hemgn, Anxa1, Fem1b, Arf5, Glod5, Gusb, Ube2b, Dusp7, Hnrnpk,
Uhrf2, S100a9, Rere, Calm2, Kif15
